Organism: Mus musculus
Source: Enrichr library HDSigDB Mouse 2021
Set type: gene signatures collected for Huntington's disease research
Resource: https://www.hdinhd.org/

Genes (283):
Irf2bp2, Gxylt2, Ints6l, Taok1, Mfhas1, Lancl3, L3mbtl3, Zdhhc22, Nsd3, Ttbk2, Bbx, Mtpap, Fbxo45, Crebrf, Gcc1, Tespa1, Ahctf1, Sntg1, Sav1, Agpat3, Pik3ap1, Ap4s1, Arfgef3, Dtx3l, Gatad2b,
Nr2f2, Nhs, Kmt2a, Masp1, Rbm33, Prdm16, Farp1, Scara3, Bcr, Irgq, Ube2h, Celf4, Tusc1, Trim47, Rbsn, Brd4, Rsf1, Tgfb2, Mrps10, Anks1b, Galnt2, Kmt2e, Klf12, Rdh10, Ppm1a,
Pbdc1, Smad4, Casr, Ttll11, Thumpd3, Kbtbd12, Tgfbr1, Evi5l, Dubr, Rpl18, Repin1, Smad5, Sfxn5, Utp23, Rnf135, Azi2, Cables1, Zbtb10, Ppara, Anapc4, Cp, Vps13b, Arhgap23, Dnajc1, Sestd1,
Dhx36, Ankrd22, Ccdc50, Jmy, Tfam, Usp37, Iffo2, Zc3h6, Prkg1, Fam184b, Pptc7, St8sia4, Gabrg1, Steap4, Bmpr2, Brwd1, Fam168b, Igdcc4, Ssu72, Khdrbs3, Pirt, Ptpn21, Pomgnt1, Galnt16, Arx,
Fbxo10, Klhl15, Ncs1, Slc7a14, Dennd11, Kat6a, Fosl2, Mrpl30, Akt3, Cask, Dnajc27, Mprip, Cacul1, Phpt1, Slc44a3, Osbpl8, Fer, Sez6, Luc7l, Ccdc88c, Dnah1, Jmjd1c, Fam117b, Smad1, Lonrf2,
Sp4, Zbtb33, Usp47, Tshz2, Ak4, Ago2, Ddx21, Itpripl2, Arhgap42, Rbm17, Stk35, Slain2, Maco1, Ppp1r9a, Dync1h1, Rbm48, Rpl22l1, Bace1, Fam110c, Dnajb14, Ddit4l, Mideas, Tmed10, Ccdc25, Runx2,
Nfatc2, Sfmbt2, Ints10, Ctu2, Banp, Scn8a, Mims2, Ggt7, Wdfy1, Akirin1, Ngb, Cdip1, Slc14a1, Caln1, Snx9, Purb, Mphosph8, Med26, Nop58, Slitrk4, Adcyap1r1, Qtman, Rab12, Ikzf1, Irf2bpl,
Rimkla, Herc2, Tiam2, Lrrc3b, Clcn5, Tnrc6b, Tmed4, Pcdh18, Slc15a4, Sdccag8, Yap1, Cfap91, Ip6k2, Uhmk1, Galnt15, Ptprb, Virma, Hepacam, Tmod3, Myo5a, Cadps, Acsl5, Epc1, Smoc1, Plekha2,
Glis2, Fam20c, Cpeb4, Hs3st3b1, Larp4b, Kcnk9, Larp4, Secisbp2, Zyg11b, Hacd3, Rexo2, Syt7, Septin11, Midn, Angptl4, Slc26a2, Usp32, Ppp1r9b, Nkain4, Dcun1d1, Tmem25, Nadk2, Pik3c2a, Malat1, Abi3bp,
S1pr3, Socs3, Kmt2c, Ubac2, Med13, Tmem164, Cab39l, Rnf144b, Lzts2, Hnrnpu, Epg5, Eya3, Zdhhc9, Kcnc2, Ppp1r18, Slc11a2, Crispld1, Rasd1, Dock7, Gna14, Cachd1, Hs3st3a1, Rell1, Zbtb4, Ttc39c,
Hspa12b, Eif1ad, Serbp1, Gabrb3, F11r, Mief1, Tmem200c, Fign, Ankrd11, Cbx5, Emp2, Hipk2, Usp51, Chchd2l2, Ubqln4, Strbp, Otulin, Vipas39, Pofut4, Cmtm4, Vasn, Crb1, Fgd4, Fndc3b, Disp2,
Arb2a, Mycn, Tmtc1, Calhm6, Cep70, Dis3l2, Cpne8, Flt4

Gene list: HD Grade 3 Markers In Human Frontal Lobe BA4 (HG-U133B) GSE3790
Study: GSE3790
